Set: Genes Up-Regulated In iSPNs Of zQ175DN Vs WT PMID32681824
Species: Homo sapiens
Database: Enrichr library HDSigDB Human 2021
Study: PMID:32681824
Set type: gene signatures collected for Huntington's disease research
Resource: https://www.hdinhd.org/

Genes (137):
- ABCA8 (ATP binding cassette subfamily A member 8)
- ABLIM1 (actin binding LIM protein 1)
- AGBL4 (AGBL carboxypeptidase 4)
- ANK2 (ankyrin 2)
- ANO4 (anoctamin 4)
- ARID5B (AT-rich interaction domain 5B)
- ARSB (arylsulfatase B)
- ASIC2 (acid sensing ion channel subunit 2)
- ATP1A3 (ATPase Na+/K+ transporting subunit alpha 3)
- ATXN10 (ataxin 10)
- ATXN7L1 (ataxin 7 like 1)
- BAZ2B (bromodomain adjacent to zinc finger domain 2B)
- BCL11A (BCL11 transcription factor A)
- BICD1 (BICD cargo adaptor 1)
- BRINP3 (BMP/retinoic acid inducible neural specific 3)
- CACNA1A (calcium voltage-gated channel subunit alpha1 A)
- CACNA1C (calcium voltage-gated channel subunit alpha1 C)
- CACNA1D (calcium voltage-gated channel subunit alpha1 D)
- CAMTA1 (calmodulin binding transcription activator 1)
- CBX4 (chromobox 4)
- CDH10 (cadherin 10)
- CDH12 (cadherin 12)
- CDH18 (cadherin 18)
- CDK14 (cyclin dependent kinase 14)
- CELF4 (CUGBP Elav-like family member 4)
- CSMD2 (CUB and Sushi multiple domains 2)
- DGKG (diacylglycerol kinase gamma)
- DLC1 (DLC1 Rho GTPase activating protein)
- DMD (dystrophin)
- DNAAF9 (dynein axonemal assembly factor 9)
- DNAJC6 (DnaJ heat shock protein family (Hsp40) member C6)
- DOK6 (docking protein 6)
- DPP10 (dipeptidyl peptidase like 10)
- DSCAML1 (DS cell adhesion molecule like 1)
- DYNC1I1 (dynein cytoplasmic 1 intermediate chain 1)
- EDIL3 (EGF like and discoidin domains 3)
- ENAH (ENAH actin regulator)
- ESRRG (estrogen related receptor gamma)
- EXOC6B (exocyst complex component 6B)
- FOXN3 (forkhead box N3)
- FRMD4A (FERM domain containing 4A)
- FRMD5 (FERM domain containing 5)
- FSTL4 (follistatin like 4)
- FSTL5 (follistatin like 5)
- GABRB2 (gamma-aminobutyric acid type A receptor subunit beta2)
- GALNT16 (polypeptide N-acetylgalactosaminyltransferase 16)
- GARNL3 (GTPase activating Rap/RanGAP domain like 3)
- GMDS (GDP-mannose 4,6-dehydratase)
- GPC6 (glypican 6)
- GPR149 (G protein-coupled receptor 149)
- GRIA1 (glutamate ionotropic receptor AMPA type subunit 1)
- GRIK3 (glutamate ionotropic receptor kainate type subunit 3)
- GRIP1 (glutamate receptor interacting protein 1)
- GRM8 (glutamate metabotropic receptor 8)
- HCN1 (hyperpolarization activated cyclic nucleotide gated potassium channel 1)
- HIVEP3 (HIVEP zinc finger 3)
- HTR2C (5-hydroxytryptamine receptor 2C)
- ILDR2 (immunoglobulin like domain containing receptor 2)
- KCNH1 (potassium voltage-gated channel subfamily H member 1)
- KCNIP4 (potassium voltage-gated channel interacting protein 4)
- KIAA0825 (KIAA0825)
- KLF12 (KLF transcription factor 12)
- LHFPL3 (LHFPL tetraspan subfamily member 3)
- LINGO2 (leucine rich repeat and Ig domain containing 2)
- LPP (LIM domain containing preferred translocation partner in lipoma)
- LRRTM4 (leucine rich repeat transmembrane neuronal 4)
- LSAMP (limbic system associated membrane protein)
- MAGI2 (membrane associated guanylate kinase, WW and PDZ domain containing 2)
- MAML3 (mastermind like transcriptional coactivator 3)
- MEIS1 (Meis homeobox 1)
- MGAT4C (MGAT4 family member C)
- MGLL (monoglyceride lipase)
- MLIP (muscular LMNA interacting protein)
- MT-ATP6 (mitochondrially encoded ATP synthase 6)
- MT-CO1 (mitochondrially encoded cytochrome c oxidase I)
- MT-CO3 (mitochondrially encoded cytochrome c oxidase III)
- NAV2 (neuron navigator 2)
- NELL2 (neural EGFL like 2)
- NHS (NHS actin remodeling regulator)
- NOVA2 (NOVA alternative splicing regulator 2)
- NPAS3 (neuronal PAS domain protein 3)
- NR3C2 (nuclear receptor subfamily 3 group C member 2)
- NRG3 (neuregulin 3)
- NRXN1 (neurexin 1)
- NXPE4 (neurexophilin and PC-esterase domain family member 4)
- OLFM3 (olfactomedin 3)
- ONECUT2 (one cut homeobox 2)
- PAK5 (p21 (RAC1) activated kinase 5)
- PCDH10 (protocadherin 10)
- PCDH11X (protocadherin 11 X-linked)
- PCDH11Y (protocadherin 11 Y-linked)
- PCDH9 (protocadherin 9)
- PDE4D (phosphodiesterase 4D)
- PLXNA4 (plexin A4)
- POLR2A (RNA polymerase II subunit A)
- POU6F2 (POU class 6 homeobox 2)
- PPFIA2 (PPFI scaffold protein A2)
- PPP2R3A (protein phosphatase 2 regulatory subunit B''alpha)
- PRICKLE2 (prickle planar cell polarity protein 2)
- PTCHD4 (patched domain containing 4)
- RALYL (RALY RNA binding protein like)
- RBFOX3 (RNA binding fox-1 homolog 3)
- RIMBP2 (RIMS binding protein 2)
- ROBO1 (roundabout guidance receptor 1)
- RPTOR (regulatory associated protein of MTOR complex 1)
- RSRP1 (arginine and serine rich protein 1)
- RTN3 (reticulon 3)
- RUNX2 (RUNX family transcription factor 2)
- SCAPER (S-phase cyclin A associated protein in the ER)
- SEMA6D (semaphorin 6D)
- SETBP1 (SET binding protein 1)
- SFMBT2 (Scm like with four mbt domains 2)
- SGCD (sarcoglycan delta)
- SNRPN (small nuclear ribonucleoprotein polypeptide N)
- SNURF (SNRPN upstream open reading frame)
- SPTAN1 (spectrin alpha, non-erythrocytic 1)
- SRGAP3 (SLIT-ROBO Rho GTPase activating protein 3)
- STXBP6 (syntaxin binding protein 6)
- SVOP (SV2 related protein)
- SYN3 (synapsin III)
- SYNDIG1 (synapse differentiation inducing 1)
- SYP (synaptophysin)
- TCF4 (transcription factor 4)
- TENM1 (teneurin transmembrane protein 1)
- TENM3 (teneurin transmembrane protein 3)
- TMEM117 (transmembrane protein 117)
- TMEM178B (transmembrane protein 178B)
- TNR (tenascin R)
- TNRC6B (trinucleotide repeat containing adaptor 6B)
- UBE3A (ubiquitin protein ligase E3A)
- UPP2 (uridine phosphorylase 2)
- USP29 (ubiquitin specific peptidase 29)
- UST (uronyl 2-sulfotransferase)
- VAV3 (vav guanine nucleotide exchange factor 3)
- WDFY3 (WD repeat and FYVE domain containing 3)
- ZDHHC20 (zDHHC palmitoyltransferase 20)
- ZFHX3 (zinc finger homeobox 3)
